Mcf10A Tgfb Snail S6A GSE89152 1
Homo sapiens, Enrichr library RNAseq Automatic GEO Signatures Human

Study: GSE89152
Set type: genes differentially expressed between conditions of a GEO RNA-seq study

Up-regulated or higher (250):
EFNB1, ANKRD65, SYNGR2, PKP3, MAPK13, ST14, CORO2A, ETHE1, ADAP1, HSPG2, FUT1, SLC12A7, AP1M2, AMPD3, ZNF883, SPATS2L, COA1, ZDHHC3, SSH3, LGALS3BP, OSBPL3, FAM220A, EPHA1, GET4, NHSL3,
ADRB2, ARHGAP23, DDR1, ARL8A, ARHGAP27, ERVMER34-1, SULT1A4, RNF216, MKNK1, F11R, SLC2A9, TNK2, EIF2AK1, ZNF165, PRKCZ, PSMG3, NBEAL2, COX19, HERPUD2, OGDH, DAG1, C19orf33, SEMA3F, ZNF710, EIF3B,
MYO1B, CDR2L, ANO9, KRT87P, PLEKHA7, AP5Z1, VARS2, MISP, IRF5, ILRUN, RHOBTB2, RALA, CNTNAP3, LMTK3, TP53I3, ACOT11, HRAS, SUSD6, MAPK8IP3, PHPT1, IL1A, MINK1, DGCR2, SLC8B1, CAPN1,
ARMCX3, CCDC33, TSPAN14, GJB3, GIPC1, SREBF1, CNOT12, CNKSR1, SYTL1, PTK6, CH507-9B2.5, DHRS3, STXBP2, PDLIM1, RAPGEF5, FAAH, GJB5, DCP1B, VAV1, CLTB, USP42, PRKAR1B, DTX2, GDA, MTCL1,
NRG4, MCC, CYGB, WHRN, BLCAP, PITPNM3, PTAFR, MYO1D, ELMO3, ZMIZ2, CRAT, RNPEPL1, SACK1F, COL2A1, TFEB, BCL7A, EPS8L2, MYBPHL, ARL14, ARHGEF3, RNF43, APOL1, BLVRA, FBXL18, PACSIN3,
CCDC88B, HDAC11, FOXK1, AIF1L, HYAL3, VPS41, LRP4, MARVELD2, BCL9L, TTC7A, ATP5F1D, DDX56, CCZ1, SMPDL3B, PIK3CD, CDS1, STAP2, CTNNBIP1, RTKN, SLC46A1, KDF1, ALS2CL, PRDX5, PLD5, TNFSF9,
FASTKD4, RAPGEF3, GFOD1, S100A10, SACK1H, TRPM4, ATP2C2, SLC75A1, JAM3, MARK2, NUDCD3, ITPK1, ARAP1, KCP, TSPAN1, LANCL2, INPP5D, PNLIPRP3, CCDC120, TM4SF19, ANKRD20A10P, SLC22A5, CCND2, ZNF502, SULT1A1,
ICA1, MRTFA, KRT222, RHOD, GSTP1, CASZ1, CHCHD2, CD82, TMEM63B, SULF1, ITPR3, PGAP4, LAMA5, CHMP4C, TNIK, IFNLR1, MEAK7, MRPL32, PAK6, CCM2, AMN1, BIK, MIF, DAB2IP, CLDN23,
DEF6, NBL1, MPST, EFHD2, CD109, CTSH, PLEKHG3, HECW1, STRA6, PYGB, HUS1, SNX10, TBC1D2, FKBP1B, SPTBN5, URGCP, WIPI2, PTPN3, TMEM184A, NUP42, DNAAF5, ZNF630, GLI3, EXOC4, TNS4,
COL17A1, SUN1, ANKEF1, TIMP3, PLCH2, CDK18, DMKN, SEMA4B, KLHL7, KIAA0040, MVP, MAFK, SLCO3A1, SCAMP2, SEPTIN6, INTS1, LLGL2, TGM4, BRAT1, CLUH, RCAN3, ELF4, PRDM11, ABCC10, EVPL

Down-regulated or lower (250):
STX2, SPATA6, RPL17-C18orf32, PEG10, GPRASP2, EBF1, ZNF699, MBP, ZEB2, CACNA1C, AFF2, NECTIN3, MOCOS, WWC2, ZNF271P, RPRD1A, MYEF2, AOX1, ZNF736, RASAL2, BICC1, GALNT15, TMEM45A, PIK3C3, FSD1,
RGS5, AWAT2, BCL2, ST6GAL2, PCDH9, RYBP, ACKR1, CDKN2C, DCAF16, DKK1, CCDC85A, PIAS2, PELI1, TGFB2, NRCAM, SRBD1, COL5A3, TXNL1, APOLD1, LMAN1, HAUS1, OGDHL, STAG1, MOSMO, C18ORF21,
HDHD2, PDE7B, PDE4B, IL18R1, LPP, TCF4, NEXN, SOCS6, CNRIP1, BMI1, CADM3, PCOLCE2, IRS1, ELAC1, SATB1, PCDH7, ELL2, BDNF, WDR7, IER3IP1, PCDH18, C2orf69, HS6ST3, IL33R, MTR,
RNF157, TMEM47, RELCH, UGGT2, PIGK, EPS8, MYPN, NAP1L2, TLE2, RADX, ADD3, IGFBP4, NBEA, GUCY1A2, ZNF671, ABI2, LMOD1, AMMECR1LP1, ZNF521, SH3BP5, SLITRK4, SNAP25, CCN1, SLC19A2, SLC38A6,
TRAK2, CHI3L1, NFIB, NKAIN2, CHN1, MMP16, FERMT2, AMY1A, POLI, NPR3, B4GALT6, ZNF385B, TTC3P1, ELP2, PTGR3, TLE6, DPY19L3, CPE, SAV1, RAB8B, CNTFR, IGSF1, GREB1L, PCDHGA2, ACAA2,
ITGA10, ZRANB1, PCDH20, CDK19, NSF, TACC1, CFL2, RAB9B, PLCB1, TRAPPC8, TAF9B, RGL1, ZEB1, PLPP3, MGP, MPDZ, ANKS1B, IL1RAPL2, ADGRE2, NBPF11, PRKD1, PIGN, PFN1P4, RHOBTB3, PLSCR1,
GPC6, PDK3, SRGN, ONECUT2, ISOC1, AKR1C1, COQ2, RNF138, CCDC54, AF165138.7, PDE8A, USP13, GCC2, RAB39B, ZBTB20, DNAJB4, EFEMP1, ACSM5, LY6K, CNTN3, SULT1B1, TCTN3, ZNF804A, CPS1, GXYLT1,
PSIP1, SLITRK5, ITPR1, PYGO1, IFT38, TRPS1, PLAG1, SNAI1, GLRX, CCDC102B, SUSD5, TMT1B, TMEM245, TCEAL3, RTN1, ENO2, GBE1, DENND5A, KLHL15, PRR16, CISD2, TLR4, ARLN, ADGRL2, RGS17,
PTGR1, ADH1B, HSD17B2, ESR1, SLC39A6, RHOB, BNIP3L, KIF5C, TP53I11, KCNT2, ECM2, FUT8, MYBPC1, ZNF24, IL1R2, UGT8, ACO1, PAPSS1, HAS2, CCL2, OGN, PPFIA4, TMX3, NLRP10, IL1R1,
SMAD4, JADE1, KCNK2, OXCT1, CH17-478G19.2, HLTF, PDE3A, ATP2B1, ELOVL3, ADGRL3, ANGPT1, CYP4F22, PLCL2, ANKRD28, SMAD2, HLA-DRA, PTGFR, SESTD1, RORA, CHML, C5, ADAMTS3, PTPRO, ZSCAN30, IL31RA
